7d MFM
Rattus norvegicus, Enrichr library TG GATES 2020

Set type: genes differentially expressed in rat or human cells and tissues after a compound
Resource: https://toxico.nibiohn.go.jp/english/

Genes (24):
- Lrrn4 (leucine rich repeat neuronal 4)
- Atrnl1 (attractin like 1)
- Lum (lumican)
- Ube2o (ubiquitin-conjugating enzyme E2O)
- Serf1 (small EDRK-rich factor 1)
- Spink1 (serine peptidase inhibitor, Kazal type 1)
- RT1-CE16 (RT1 class I, locus CE16)
- Slpi (secretory leukocyte peptidase inhibitor)
- Golt1a (golgi transport 1A)
- Gstt3 (glutathione S-transferase, theta 3)
- Reln (reelin)
- Ccnl2 (cyclin L2)
- Vps13c (vacuolar protein sorting 13 homolog C)
- LOC100912093
- Cyp4a3 (cytochrome P450, family 4, subfamily a, polypeptide 3)
- Marveld1 (MARVEL domain containing 1)
- Tomt (transmembrane O-methyltransferase)
- Wfdc2 (WAP four-disulfide core domain 2)
- Slc26a8 (solute carrier family 26 member 8)
- Slc27a5 (solute carrier family 27 member 5)
- Ccdc125 (coiled-coil domain containing 125)
- Lysmd4 (LysM domain containing 4)
- Isyna1 (inositol-3-phosphate synthase 1)
- Lss (lanosterol synthase)
